KU-60019
Homo sapiens, Enrichr library LINCS L1000 Chem Pert Consensus Sigs

Set type: genes differentially expressed after treatment with a drug or compound
Resource: https://maayanlab.cloud/sigcom-lincs/#/Download

Up-regulated or higher (247):
ACAT2, ACSL1, ADGRL2, AHR, AK4, AKR1C1, AKR1C2, AKR1C3, AMD1, ANOS1, AP1AR, APOBEC3B, ARG2, ARHGDIB, ARL6IP1, ATF1, AUTS2, BCAM, BIRC2, BPIFA1, CALCA, CASP10, CBX3, CCDC86, CCNA2,
CCNB2, CD58, CD74, CD93, CDKN1B, CEACAM5, CHEK1, CKS1B, CLDN4, CLDN8, CLIC1, CLIC5, CREB1, CRIM1, CRYBG1, CXCL14, CYP51A1, DCK, DDIT4, DDX3Y, DENND1B, DHCR24, DPYD, DPYSL3, DUSP11,
EAPP, ECT2, EDNRA, EFNA4, EFNB2, EIF1AY, ELN, ELOVL6, ENC1, ERG, ETS2, EVI2A, F2RL1, FABP5, FADS2, FDFT1, FDPS, FGL2, FUT1, FZD5, G3BP1, GALNT6, GCA, GNA15, GNPDA1,
GPC3, GPSM2, GREB1, GUCY1A1, GUCY1B1, GULP1, HILPDA, HK2, HLA-DRA, HMGA2, HMGCR, HMGCS1, HNMT, HOPX, ICAM2, IDH1, IDI1, IGF2BP3, IL1R2, IMPA2, INSIG1, IRAK1, IRF2, ITGAE, JADE2,
JADE3, JCHAIN, KAZN, KCNK1, KDM5D, KRABD4, KRT19, LAMP2, LAMP5, LAT2, LGALS3, LILRA2, LMO3, LOX, LPAR1, LPAR6, LPIN1, LPL, LRRC1, LRRC17, LY6E, LY96, LYZ, MAD2L1, MANSC1,
MAP2K4, MAPK6, MAT2B, MBP, MCTP1, MDK, MECOM, METTL9, MFAP5, MFHAS1, MGLL, MORF4L1, MPZL2, MSLN, MSMB, MSMO1, NAMPT, NAV2, NCF2, NEFH, NEFM, NEK2, NINJ2, NMI, NPY1R,
NR1D2, NREP, NRN1, NSDHL, OMD, OPN3, PAK1IP1, PALB2, PBK, PCP4, PDE10A, PDE2A, PDGFRL, PIR, PLAC8, PLCB1, PLEKHF2, PLEKHM1, PLPP3, PLXNC1, POLE2, PPARG, PPL, PPP2R3C, PPP2R5E,
PQBP1, PROM1, PRSS8, PSMA6, PSMD10, PTGER4, PYCARD, RAB20, RAD51AP1, RAP2B, RAPGEF5, RBFOX1, RBM3, RBM47, REEP1, RNF144A, RNF19B, RNF38, RP2, RPS4Y1, RSAD2, RTN1, RTN2, S100A8, SAMSN1,
SC5D, SDC1, SETBP1, SFRP4, SLC2A3, SLC30A1, SLC7A11, SMAGP, SMS, SNAP25, SORL1, SOS2, SP3, SPG21, SPOCK1, SPRY1, SPTSSA, ST6GALNAC5, STEAP1, STX3, SUB1, SUMO3, SUV39H1, TACSTD2, TBC1D9,
TEAD4, TFAP2C, TIMM17B, TIPARP, TJP2, TLK1, TM4SF1, TMED5, TMEM123, TMEM158, TMEM165, TNFAIP6, TYROBP, UVRAG, UXT, VTCN1, WASL, XPO7, YEATS4, ZFP36L2, ZMIZ1, ZNF217

Down-regulated or lower (245):
ABCC3, ACOT7, ADAM19, AHCY, AKAP12, AKAP8L, AKAP9, AKR1B10, ALDH1A1, ALDH1A2, ALDH1A3, ALDOB, ALS2CL, ANKLE2, ATP5F1B, ATP5F1D, ATP5IF1, BAMBI, BECN1, BSG, BUD23, C1S, C3, C4BPA, CA12,
CA2, CCL19, CCND3, CCNL2, CD1A, CD27, CD3D, CD3E, CD81, CD8A, CDC37, CDH2, CDK5RAP3, CDKN1A, CHAC1, CHD4, CHGB, CIRBP, CLASRP, CLK2, COL1A1, COL6A1, CPS1, CSAD, CSRP1,
CST7, CXCL12, CXCL13, CXCL5, CYBA, CYFIP2, CYP2C9, CYP2E1, CYP3A4, DDB2, DEFA5, DEFA6, DGKA, DLD, DMPK, DMTF1, DNAJC12, DSG3, DST, E2F2, ECHDC2, EDN3, EGR1, EIF2S3, EIF5A,
EIF5B, ENAH, ETHE1, FBLN5, FDXR, FGF2, FKBP11, FOSB, FSTL1, GALNT2, GATM, GBA3, GC, GNAI2, GOLGA8A, GOLGA8H, GOLT1B, GOT2, GPI, GPM6A, GPRASP1, GRAMD2B, GRN, GSDMB, GSTZ1,
HAL, HMBOX1, HOXB7, HOXC6, HP, HSPA2, ID3, ID4, IGFBP2, IKBKE, IMPDH2, ITK, ITM2C, JAM3, KLC1, KLF9, KLHDC4, KLRK1, KRT16, KRT17, KRT6A, KRT81, LAPTM4B, LBH, LCAT,
LCK, LETMD1, LIG1, LONP2, LTB, LTBP3, LUC7L3, LY6D, MAMLD1, MAN2B1, MAOB, METRN, MICAL3, MKNK1, MLXIP, MMP9, MPDZ, MPO, MRC2, MSX1, MT1E, MT1F, MT1G, MT1H, MYO1B,
MZF1, NDUFB1, NDUFV1, NFATC3, NKTR, NOSIP, NPIPA1, NPIPB3, NSUN6, NTS, OGA, OXCT1, PALLD, PAN2, PCDH9, PFKM, PGAM1, PI3, PILRB, PLA2G2D, PLXNB1, PON3, POU4F1, PRAF2, PRAME,
PRDX2, PRKCQ, PRKCSH, PRP4K, PRSS21, PSIP1, PTCH1, PTPRCAP, PURA, PXMP2, RAMP1, RBKS, RBM5, RBP1, RCAN1, REG1A, REG3A, RELB, RHCG, ROBO1, RPN2, RSRP1, S100A7, SDC3, SEMA5A,
SERPINA3, SERPINE2, SF3B2, SFSWAP, SH2D2A, SKAP1, SLC38A4, SLC75A1, SMC1A, SNRNP70, SPG7, SPRR2B, SRC, SRRT, SRSF1, STK32B, SYNE1, TAF1D, TCF7, TCN1, TESC, TFPI2, TIMP1, TM4SF4, TMEM259,
TMEM45A, TNC, TNFAIP2, TNIK, TRAP1, TSPAN31, TSPAN4, TSPYL2, TYK2, UBE2G2, UBE2S, UCHL1, USP9X, VNN1, VWA8, ZDHHC11, ZMAT3, ZNF266, ZNF692, ZRSR2
